Organism: Rattus norvegicus
Source: Enrichr library TG GATES 2020
Set type: genes differentially expressed in rat or human cells and tissues after a compound
Resource: https://toxico.nibiohn.go.jp/english/

Genes (130):
- Ablim3 (actin binding LIM protein family, member 3)
- Acad11 (acyl-CoA dehydrogenase family, member 11)
- Acbd6 (acyl-CoA binding domain containing 6)
- Acly (ATP citrate lyase)
- Acot1 (acyl-CoA thioesterase 1)
- Acot12 (acyl-CoA thioesterase 12)
- Acot2 (acyl-CoA thioesterase 2)
- Acot3 (acyl-CoA thioesterase 3)
- Acot4 (acyl-CoA thioesterase 4)
- Adamtsl4 (ADAMTS-like 4)
- Adipor2 (adiponectin receptor 2)
- Aig1 (androgen-induced 1)
- Alas1 (5'-aminolevulinate synthase 1)
- Aldh1a1 (aldehyde dehydrogenase 1 family, member A1)
- Aldh1a7 (aldehyde dehydrogenase family 1, subfamily A7)
- ALDR5
- Angptl4 (angiopoietin-like 4)
- Anks4b (ankyrin repeat and sterile alpha motif domain containing 4B)
- Por (cytochrome p450 oxidoreductase)
- Asap2 (ArfGAP with SH3 domain, ankyrin repeat and PH domain 2)
- Asrgl1 (asparaginase and isoaspartyl peptidase 1)
- B4galnt1 (beta-1,4-N-acetyl-galactosaminyl transferase 1)
- Bbs2 (Bardet-Biedl syndrome 2)
- Bmf (Bcl2 modifying factor)
- Cacna2d3 (calcium voltage-gated channel auxiliary subunit alpha2delta 3)
- Ccnd1 (cyclin D1)
- Cdc50b (cell division cycle 50 P4-ATPase accessory subunit B)
- Cdca7 (cell division cycle associated 7)
- Cdt1 (chromatin licensing and DNA replication factor 1)
- Cebpz (CCAAT/enhancer binding protein zeta)
- Cep295 (centrosomal protein 295)
- Cgn (cingulin)
- Chka (choline kinase alpha)
- Cldn10 (claudin 10)
- Cldn25 (claudin 25)
- Colq (collagen like tail subunit of asymmetric acetylcholinesterase)
- Cpt1a (carnitine palmitoyltransferase 1A)
- Cpt2 (carnitine palmitoyltransferase 2)
- Crat (carnitine O-acetyltransferase)
- Crem (cAMP responsive element modulator)
- Crot (carnitine O-octanoyltransferase)
- Crybg2 (crystallin beta-gamma domain containing 2)
- Cyp17a1 (cytochrome P450, family 17, subfamily a, polypeptide 1)
- Cyp4a1 (cytochrome P450, family 4, subfamily a, polypeptide 1)
- Cyp4a3 (cytochrome P450, family 4, subfamily a, polypeptide 3)
- Ddhd1 (DDHD domain containing 1)
- Decr1 (2,4-dienoyl-CoA reductase 1)
- Ech1 (enoyl-CoA hydratase 1)
- Eci1 (enoyl-CoA delta isomerase 1)
- Edil3 (EGF like and discoidin domains 3)
- Ehhadh (enoyl-CoA hydratase and 3-hydroxyacyl CoA dehydrogenase)
- Fam13c (family with sequence similarity 13, member C)
- Fasn (fatty acid synthase)
- Gadd45a (growth arrest and DNA-damage-inducible, alpha)
- Gadd45b (growth arrest and DNA-damage-inducible, beta)
- Gck (glucokinase)
- Gde1 (glycerophosphodiester phosphodiesterase 1)
- Gpcpd1 (glycerophosphocholine phosphodiesterase 1)
- Gpd2 (glycerol-3-phosphate dehydrogenase 2)
- Gramd4 (GRAM domain containing 4)
- Gucy1b2 (guanylate cyclase 1 soluble subunit beta 2)
- Hacl1 (2-hydroxyacyl-CoA lyase 1)
- Hes6 (hes family bHLH transcription factor 6)
- Hsdl2 (hydroxysteroid dehydrogenase like 2)
- Idnk (Idnk, gluconokinase)
- Inhbe (inhibin subunit beta E)
- Irs3 (insulin receptor substrate 3)
- Klf11 (KLF transcription factor 11)
- Klf15 (KLF transcription factor 15)
- Klf2 (KLF transcription factor 2)
- LOC100909928 (uncharacterized LOC100909928)
- LOC102546784
- Lrrfip1 (LRR binding FLII interacting protein 1)
- Mdfic (MyoD family inhibitor domain containing)
- Mid1ip1 (MID1 interacting protein 1)
- Nampt (nicotinamide phosphoribosyltransferase)
- Nceh1 (neutral cholesterol ester hydrolase 1)
- Nfkbia (NFKB inhibitor alpha)
- Nfkbiz (NFKB inhibitor zeta)
- Nfyb (nuclear transcription factor Y subunit beta)
- Nim1k (NIM1 serine/threonine protein kinase)
- Nr1i3 (nuclear receptor subfamily 1, group I, member 3)
- Nr3c1 (nuclear receptor subfamily 3, group C, member 1)
- Onecut1 (one cut homeobox 1)
- Pald1 (phosphatase domain containing, paladin 1)
- Pank1 (pantothenate kinase 1)
- Pde4b (phosphodiesterase 4B)
- Pex11a (peroxisomal biogenesis factor 11 alpha)
- Pim3 (Pim-3 proto-oncogene, serine/threonine kinase)
- Pira2 (paired-Ig-like receptor A2)
- Pla2g12a (phospholipase A2, group XIIA)
- Plin2 (perilipin 2)
- Plin5 (perilipin 5)
- Pm20d2 (peptidase M20 domain containing 2)
- Pmvk (phosphomevalonate kinase)
- Pnpla3 (patatin like domain 3, 1-acylglycerol-3-phosphate O-acyltransferase)
- Pnpla8 (patatin like domain 8, phospholipase A2)
- Ppcs (phosphopantothenoylcysteine synthetase)
- Ppm1k (protein phosphatase, Mg2+/Mn2+ dependent, 1K)
- Ppp1r14a (protein phosphatase 1, regulatory (inhibitor) subunit 14A)
- Ppp1r15a (protein phosphatase 1, regulatory subunit 15A)
- Ppp1r3b (protein phosphatase 1, regulatory subunit 3B)
- Prkab1 (protein kinase AMP-activated non-catalytic subunit beta 1)
- Ptprf (protein tyrosine phosphatase, receptor type, F)
- Rab30 (RAB30, member RAS oncogene family)
- Rapgef4 (Rap guanine nucleotide exchange factor 4)
- Rbpj (recombination signal binding protein for immunoglobulin kappa J region)
- Rbpms (RNA binding protein, mRNA processing factor)
- Rps6ka5 (ribosomal protein S6 kinase A5)
- Rrp8 (ribosomal RNA processing 8)
- S1pr1 (sphingosine-1-phosphate receptor 1)
- S1pr2 (sphingosine-1-phosphate receptor 2)
- Scly (selenocysteine lyase)
- Sebox (SEBOX homeobox)
- Sh3bgrl (SH3 domain binding glutamate rich protein like)
- Slc13a3 (solute carrier family 13 member 3)
- Slc22a5 (solute carrier family 22 member 5)
- Slc25a42 (solute carrier family 25, member 42)
- Stk24 (serine/threonine kinase 24)
- Stx2 (syntaxin 2)
- Sun2 (Sad1 and UNC84 domain containing 2)
- Tom1l2 (target of myb1 like 2 membrane trafficking protein)
- Tp53i13 (tumor protein p53 inducible protein 13)
- Traf6 (TNF receptor associated factor 6)
- Tsc22d1 (TSC22 domain family, member 1)
- Tubb2a (tubulin, beta 2A class IIa)
- Vnn1 (vanin 1)
- Vwa8 (von Willebrand factor A domain containing 8)
- Xiap (X-linked inhibitor of apoptosis)
- Xk (X-linked Kx blood group antigen, Kell and VPS13A binding protein)

Gene list: 6hr rosiglitazone maleate
